Organism: Homo sapiens
Source: Harmonizome dataset LINCS L1000 CMAP Signatures of Differentially Expressed Genes for Small Molecules
Set type: small molecule perturbation
Association: gene-small molecule associations by differential expression of gene following small molecule perturbation
Measurement: gene expression by L1000 assay

Increased expression (199):
LPIN1, FABP1, NSG1, PBXIP1, RAB11FIP1, DNAJB1, KLF2, CYFIP2, PALLD, G6PD, DCN, TUBA1A, HPGD, CORO1A, OLFM4, CHI3L1, ATF3, NCAM1, KRT23, RIMS3, ACTG2, L1CAM, IFI6, MXRA7, OSTF1,
PLA2G2A, DGKZ, TOB1, SLC9A6, PEG10, JCHAIN, TLE1, RBP1, MT1E, CCNA1, GUK1, BBLN, CSRP1, VCL, ISG15, DYRK3, SRD5A1, ARL6IP5, CYB5R1, CTSA, S100A11, JPT1, WDTC1, HEBP1, WFS1,
MPZL1, SMARCD3, PRUNE2, CCND3, AAMDC, TUFT1, ROGDI, NHERF1, HSPB8, RAP2A, TUBA4A, SERPINB9, GSN, COX6A1, PTGDS, P4HA2, MLF1, MAP1LC3B, MX1, DHCR7, ADRB2, ATP6V1D, PDGFRA, ALOX5, MNAT1,
IL32, RABAC1, PLEKHM1, MPC2, ITM2A, UCP2, CD55, TPST2, CLDN10, CEACAM5, MAB21L2, OAT, SGCE, LAPTM5, GPD1L, SRGN, ARMCX3, MVP, ALDH2, ARL3, IDI1, FOXO4, SCPEP1, ASMTL, ABAT,
SLC2A6, ADCY9, LCK, RCAN1, EFHD1, SGK1, EZR, MEG3, TOX3, POR, RGS2, CALM1, UCHL3, SPINK2, STAB1, LIPA, DAAM1, PDLIM3, PCK1, CLU, NEU1, NAGK, ITM2C, 1060P11.3, CD47,
MTUS1, ARHGAP29, S100A8, IFI30, SLC1A1, TYROBP, GNPTAB, SLC12A2, CLIC4, SULT1A1, RHOB, MSRB1, EPHX1, VAT1, PRSS3, RAB40B, NOSIP, CAP1, MMP1, GLRX, ENAH, ZFP36, MT1X, GREM1, RTN3,
CDS2, ARHGEF18, HMGCS1, SLC30A1, HBB, RTN2, MEF2C, SLC46A3, PCMT1, FDFT1, DSTN, VNN1, PAPSS2, BNIP3L, ARHGAP32, NFIL3, OSBPL8, MAPT, GNAI2, MSMO1, AKR1B10, KDELR3, PTPN1, ANXA6, ALAS1,
SAT1, GCH1, TUBB2A, MPC1, HMOX1, PTPRD, DHRS2, DUSP5, WIPI1, CEACAM6, VAMP1, ST3GAL5, RHOC, FADS3, RAD9A, PLA2G15, MAGED1, TSPAN13, CDKN1C, RUBCNL, PLS1, MARCHF2, IFIT1, MGST3

Decreased expression (99):
DCTD, IGF1R, EIF2S3, SPR, MDK, GSDME, HOXB7, DUSP4, SPRY2, MAFF, MICALL1, NFKBIA, KRT14, OBSL1, RBM3, SUMO3, NME4, ALDH5A1, AFG2B, MSH6, THBS1, IRS2, RCN1, DNPH1, CCND1,
SCRN1, MECOM, CNPY3, ATF5, UBE2E3, NMT1, GRWD1, NSMAF, GOLGA8A, LOX, TCERG1, OGFOD3, LRRC41, MAGEA6, SYNCRIP, SLC16A1, CD58, EXOSC4, EGFR, PHLDA1, TLCD3A, PNN, HMGA2, NIP7, DKK1,
NETO2, AKAP8, MOK, KEAP1, SENP6, AURKA, KRT6A, FOSL1, GSAP, JADE2, TRMT13, ZBED1, GABPB1, HOXB2, BEX1, MEIS2, SPAG7, BCLAF1, UFC1, PLK1, SLC7A11, ATF1, LAMC1, HOXA10, TSR1,
MCTP1, RPL37A, ECPAS, SLC7A1, SFRP1, KRT5, RRS1, RAB11FIP2, GTF2I, SUV39H1, IVNS1ABP, CBFB, CBR3, VEGFA, NRIP1, NID1, USP22, MAGEA3, ATP13A3, PARP2, RAB13, LANCL2, RSL1D1, PTPN12

Set: BRD-A94377914_-666_A375_6.0_h_10.0_um
